Gene list: PBK knockdown 96h HA1E
Species: Homo sapiens
Database: Enrichr library L1000 Kinase and GPCR Perturbations
Set type: genes differentially expressed after knockdown, knockout, mutation or overexpression of the named gene
Resource: https://clue.io/

Up-regulated or higher (300):
METTL2B, USP21, CA5B, G3BP2, KIF5C, ACTA2, DIS3, BRINP2, ZPR1P1, MAP2K5, SERBP1, COQ7, MON1B, TRPC2, VIPAS39, USP1, LOC100129648, SSX5, INPP5E, IGF2R, NR4A1, FNDC4, E2F1, RBL2, USP22,
LOC441601, CFL1, KRT75, ACTG1, DLGAP2, BCORL1, ZBTB1, DOCK9, CSNK1E, TP53AIP1, STX11, CBFB, MPL, NACA, GABRB2, IST1, SCUBE3, ST3GAL4, FER1L4, RNASEL, DKFZP434C153, RGS12, REEP2, SRSF1, DENND6B,
ZBTB14, BICRA, FAM182B, IBTK, SMARCD1, DUSP7, LOC399491, PDCD6, SIRT6, AGFG2, ZMYND8, HES1, KNOP1, RNF8, POLM, GFRA3, SMURF1, MVK, SYNRG, RANBP10, NEURL1, ADCK2, MAP3K3, FAS, CEP41,
CTIF, PRDM8, PHF24, LIMK1, CEND1, RAB35, FAM120C, COQ8A, GMEB2, CCDC87, ITPK1, GM2A, LOXL3, OSBPL7, PLG, ZFX, TBXA2R, CCL25, PGP, ABCB8, PPEF1, WASL, LMTK2, PIWIL2, ATXN2L,
ARHGAP1, EEA1, ZNF419, GSTCD, GRIN1, MPZ, ZCCHC14, OSBPL10, DNAAF5, PIDD1, HCFC1, LMF2, CCDC70, MPIG6B, P2RX2, APEX2, APOE, GOT2, PPARA, ZBTB40, FXR1, LHX3, MICOS10P1, OSBPL2, MON2,
VPS13C, CSNK1G1, NUDC, TAOK2, SNW1, CST8, FGF18, HDAC11, CASR, CFAP46, IFT27, BBS9, MMP24, FOXD2, HUS1, ARL15, ACKR5, DOP1A, TRADD, IQSEC2, SIRPB1, MCF2, PHLPP1, PIP4K2B, HYDIN,
SLC5A2, IL1RN, DYM, EIF4H, GCC1, RBMXL2, ANGEL1, TTLL5, ADPRH, EDA, ZNF688, SPG21, RIMS2, CEP162, PARP1, XPC, LCAT, VDR, ZNF614, AFG2B, ZNF236, PSKH1, URB1, TIA1, ARFGAP1,
SESN1, KIF3C, FOXC2, ARFGEF2, MTHFR, TNS4, TEX28, ACSBG1, L3MBTL1, NKX2-5, SLC6A11, PRUNE1, ZBED4, MAST2, PSME3IP1, RAB22A, RAPSN, MFF, PLEKHG3, RAB3D, PTH1R, BAZ1B, IL19, SYN2, NECAB3,
NUP205, TMEM121, HEY2, SLC66A3, POLR2A, KARS1, KLHL3, H2BC11, PLD2, PRM1, PRKAR1B, MTARC2, NOD1, MEN1, L1CAM, HERC2P3, DUT, GPT, VPS53, KCNJ14, TRAF3IP2, DRC4, APBA1, TRIM48, ANKRD26,
PXDN, MLXIP, R3HDM1, IKBKB, TOP3A, FBXL18, H3-4, MROH7, FSCN2, GON4L, RHOV, MKS1, SS18L1, MAPKBP1, USP2, RAP1GAP, FBXO22, LINC03124, SIT1, MAPK11, MCRS1, SOX10, RCC1L, ABL2, AAK1,
SNTG2, KATNBL1, UBC, TXNRD3, DTX2, DOCK6, APAF1, ULK4, NR2F6, RPL7, COX10, SIN3B, CPT2, TM2D1, EDN2, RGR, RMND5B, GATA2, BAG5, LOC79999, FEM1B, ANKZF1, SSRP1, BMP3, CAND1,
PRRG3, B3GAT1, RPS28, B3GNT4, EIF3F, TAF4, AEN, U2AF2, SLC12A4, ANGPTL7, RLBP1, PLCB3, WDR59, SNN, KCNC1, SPG7, SPART, GJC2, PACS2, PDE4D, UBE2D1, EXTL1, NASP, STX16, SELL

Down-regulated or lower (300):
LFNG KDM2A SMAD9 RFX3 GUCA1B HOXA2 DRD3 CAPN11 SIRT4 CDC14A CEACAM3 FMO6P KNL1 CLEC4M IAPP KIF25-AS1 ACOXL PAX3 KIF24 ASIP H2BC3 RNLS ODR4 CD28 RBMY2FP
PDC LOC100093698 NTN3 PRRX2 DCLK2 FCGR1A LOC100287483 H3C1 HNRNPA3P1 NR2C1 ARID5A NPY2R KCNA10 TLL1 PROP1 BPNT1 TRMT9B FGF16 OR10H2 PTPN6 TAAR5 KIF18A NR1I3 THOC5 GABRG3
PRLR ZSCAN32 PRKACG HLA-DRB4 SELP NPPC PMFBP1 FOXP3 TMEM161A ADAMTS8 AANAT DRD4 FASLG DCAF1 H4C4 LPA SPC25 ADAM20 MOS LINC01711 KRT37 SLC38A1 ZNF235 TUBB6 TIMM17A
VSX1 SBNO1 SCGB1D2 CRYBB1 SYN3 CCDC57 SUZ12 ARMC8 AOC4P VPS16 CCR6 OTUD7B NEK2 CNGB3 ZNF132 NUP88 POU3F4 MUS81 CEMP1 MGAT3 MIA2 CDS2 STAMBPL1 SLC6A5 NYX
TRPC3 CLCN1 P2RY1 H4C2 CRHR1 NEUROG1 UBE2K KIAA0509 F2RL3 RPS3A CHRD MED27 PSG9 LINC01558 FCN2 TAS2R9 BTBD7 LPAL2 RPS2P45 ANGEL2 RGS9 PRO2964 MMP20 CCDC82 MIR600HG
LTK H4C6 HEXA-AS1 INTS7 CDC25B NOX3 IGSF9B WNT2B ZAP70 BAG3 JMJD6 LOC100131532 ZFP37 BRAF PAX7 POLR3F PIGC EMC3 B4GALNT1 RNF5 ATXN8OS AMELY DRAP1 AUNIP HUNK
ST8SIA2 ENTPD2 TCP10L TIMM8A ESRRB GPR107 TRBC2 KLHL18 MTNAP1 PEG10 SPACA1 ATP6V1B1 LOC646934 EXOSC2 NCAPG UCP3 NAA35 QTGAL ID2B GPR75 OR6A2 USP19 BOK GMEB1 ATP7A
CCNH HACD3 H2AC15 PCDHA9 NCLN ZNF174 ADCY10 ELK4 H2BC13 MYH15 GUCY1A2 H3C12 RIF1 NUDT7 TOX4 ELL ZNF154 POLR2L MTERF4 CRYZL1 THAP11 OR1G1 INVS RARB GRIK1
C14ORF56 ZNF8 CXCR3 PPY2P HTR2C QSER1 COL19A1 KCNIP2 CPLX2 EGR4 ZNF613 DCAF15 CDC25C ZNF556 GJA9 OR2H2 NDUFA6 TRGV5 PRAMEF10 THSD4 ATP2B3 ZSCAN2 PRR34 KMT2D KIR2DS1
ARHGEF12 NRL ZNF234 LIG3 LATS1 KIF23 USP49 TNPO2 NPHP1 ZNF550 MLLT10 HDGF XYLB HLCS ZNF484 ZNF197 GABRR1 GRM7 OR3A1 GPATCH4 H4C8 CYCS TACR1 SMIM2 CNOT2
IL23A PRIM2 GRIK4 KIR2DS2 FAM66D ATG12 TRBV10-2 H3C6 LRAT P2RX3 DDX43 LINC00474 CIITA WRNIP1 DRICH1 PCDHB17P ZIC4 SLCO1A2 COIL HIGD1B DOK1 DPF3 PPIAL4A LOC51145 C13ORF41
H4C1 PRY IGHG1 SLC25A21 FOXN1 TMLHE MSH4 OCLM SLCO2B1 MAPK4 GABRR2 IMPG2 ZER1 OR2B2 ADGRF1 MAP7D3 GNAT1 GAN FOXJ2 MAPKAPK5-AS1 OR5I1 FOXE3 PLAAT2 OR3A3 KIR2DL2
